Gene set: CPC011 A549 6H-losartan-10.0
Species: Homo sapiens
Database: Enrichr library LINCS L1000 Chem Pert
Set type: genes differentially expressed after treatment with a drug or compound
Resource: https://clue.io/

Up-regulated or higher (86):
- ADCY9 (adenylate cyclase 9)
- ALG6 (ALG6 alpha-1,3-glucosyltransferase)
- AP2S1 (adaptor related protein complex 2 subunit sigma 1)
- APMAP (adipocyte plasma membrane associated protein)
- ARHGAP19 (Rho GTPase activating protein 19)
- ARSD (arylsulfatase D)
- ATF1 (activating transcription factor 1)
- ATP1B1 (ATPase Na+/K+ transporting subunit beta 1)
- B9D2 (B9 domain containing 2)
- BNIP3 (BCL2 interacting protein 3)
- BPHL (biphenyl hydrolase like)
- CASP1 (caspase 1)
- CCNE2 (cyclin E2)
- CFI (complement factor I)
- CLEC1B (C-type lectin domain family 1 member B)
- CMAS (cytidine monophosphate N-acetylneuraminic acid synthetase)
- COMT (catechol-O-methyltransferase)
- CTTN (cortactin)
- CXCL2 (C-X-C motif chemokine ligand 2)
- CYP2W1 (cytochrome P450 family 2 subfamily W member 1)
- CYSLTR2 (cysteinyl leukotriene receptor 2)
- DDX31 (DEAD-box helicase 31)
- DLEC1 (DLEC1 cilia and flagella associated protein)
- DTNA (dystrobrevin alpha)
- EZH2 (enhancer of zeste 2 polycomb repressive complex 2 subunit)
- FBXO21 (F-box protein 21)
- GABPB1 (GA binding protein transcription factor subunit beta 1)
- GAPDH (glyceraldehyde-3-phosphate dehydrogenase)
- HAVCR1 (hepatitis A virus cellular receptor 1)
- HLA-DRA (major histocompatibility complex, class II, DR alpha)
- HMOX1 (heme oxygenase 1)
- HNRNPH3 (heterogeneous nuclear ribonucleoprotein H3)
- HTR3A (5-hydroxytryptamine receptor 3A)
- HUNK (hormonally up-regulated Neu-associated kinase)
- HUS1 (HUS1 checkpoint clamp component)
- ID3 (inhibitor of DNA binding 3)
- ID4 (inhibitor of DNA binding 4)
- IER3IP1 (immediate early response 3 interacting protein 1)
- IFT74 (intraflagellar transport 74)
- IFT81 (intraflagellar transport 81)
- IL16 (interleukin 16)
- IL22RA1 (interleukin 22 receptor subunit alpha 1)
- IMPDH1 (inosine monophosphate dehydrogenase 1)
- IMPG1 (interphotoreceptor matrix proteoglycan 1)
- ITGB5 (integrin subunit beta 5)
- KCNA2 (potassium voltage-gated channel subfamily A member 2)
- KDM4A (lysine demethylase 4A)
- KLK13 (kallikrein related peptidase 13)
- KLK8 (kallikrein related peptidase 8)
- KRT31 (keratin 31)
- LPAR2 (lysophosphatidic acid receptor 2)
- LPCAT4 (lysophosphatidylcholine acyltransferase 4)
- ME2 (malic enzyme 2)
- MTMR4 (myotubularin related protein 4)
- MVB12B (multivesicular body subunit 12B)
- NALF2 (NALCN channel auxiliary factor 2)
- NFATC4 (nuclear factor of activated T cells 4)
- NPR2 (natriuretic peptide receptor 2)
- NPRL3 (NPR3 like, GATOR1 complex subunit)
- NR0B2 (nuclear receptor subfamily 0 group B member 2)
- NR4A2 (nuclear receptor subfamily 4 group A member 2)
- NR4A3 (nuclear receptor subfamily 4 group A member 3)
- NRP1 (neuropilin 1)
- NTRK2 (neurotrophic receptor tyrosine kinase 2)
- OGT (O-linked N-acetylglucosamine (GlcNAc) transferase)
- OLFML2B (olfactomedin like 2B)
- PDE4DIP (phosphodiesterase 4D interacting protein)
- PPIA (peptidylprolyl isomerase A)
- PRDM4 (PR/SET domain 4)
- PRNP (prion protein (Kanno blood group))
- PTMA (prothymosin alpha)
- RALGDS (ral guanine nucleotide dissociation stimulator)
- RASGRF1 (Ras protein specific guanine nucleotide releasing factor 1)
- RNF167 (ring finger protein 167)
- SHTN1 (shootin 1)
- SLC27A3 (solute carrier family 27 member 3)
- SLC35A3 (solute carrier family 35 member A3)
- SMC3 (structural maintenance of chromosomes 3)
- SYNRG (synergin gamma)
- TADA3 (transcriptional adaptor 3)
- TAPBPL (TAP binding protein like)
- TCFL5 (transcription factor like 5)
- TMEM230 (transmembrane protein 230)
- TRPM3 (transient receptor potential cation channel subfamily M member 3)
- YIPF1 (Yip1 domain family member 1)
- ZNF10 (zinc finger protein 10)

Down-regulated or lower (46):
EPS8L2 GABRR2 SPEN DIAPH1 EBLN2 EPS8L1 ACAP1 DDR1 ADM MIF BEND5 ETHE1 ABCC3 CHD3 CDC40 GTF2E2 CHN2 STUM ARF4 CDK13 GBP2 IGHM CHL1 DUSP4 BCAT1
C2orf72 AURKA PTPRF AK2 ANKRD36BP2 PDLIM4 APOE HAGH DDX10 CLIP1 CINP CALY GPATCH8 ASGR2 AIMP2 WASHC3 NIPSNAP1 PGRMC1 EBF2 FMO2 MAN2B1
